Organism: Homo sapiens
Source: Enrichr library LINCS L1000 Chem Pert
Set type: genes differentially expressed after treatment with a drug or compound
Resource: https://clue.io/

Up-regulated or higher (39):
AASS, ABCA1, ACAA2, AKAP9, ALDH18A1, ALDOB, APBB2, APOE, ASMTL, BAZ2A, BNC2, BSPRY, CDHR1, CEP97, CYLD, DICER1, DTL, EDA, ERLIN1, FABP5, FOXC2, HNF4G, HSP90B1, HSPH1, IGHM,
KLHL21, LOXL1, MELK, MYLK, NFIB, NREP, PTK2B, REG1CP, RPAP1, SMC1A, SYNGR3, TMEM258, TMEM97, ZNF586

Down-regulated or lower (20):
- ATG4A (autophagy related 4A cysteine peptidase)
- BLMH (bleomycin hydrolase)
- CCHCR1 (coiled-coil alpha-helical rod protein 1)
- CDKN2D (cyclin dependent kinase inhibitor 2D)
- CPNE3 (copine 3)
- FERMT2 (FERM domain containing kindlin 2)
- GABBR2 (gamma-aminobutyric acid type B receptor subunit 2)
- GPR135 (G protein-coupled receptor 135)
- H4C4 (H4 clustered histone 4)
- HBB (hemoglobin subunit beta)
- LAMB4 (laminin subunit beta 4)
- MAPKAPK2 (MAPK activated protein kinase 2)
- NRP1 (neuropilin 1)
- PLCB3 (phospholipase C beta 3)
- RAI14 (retinoic acid induced 14)
- SLC26A1 (solute carrier family 26 member 1)
- TERF2IP (TERF2 interacting protein)
- TMT1A (thiol methyltransferase 1A)
- ZNF821 (zinc finger protein 821)
- ZNF83 (zinc finger protein 83)

Gene list: CPC008 VCAP 6H-ncgc00182390-01-10.0
